Organism: Mus musculus (genes given as human orthologs)
Source: ChEA3 benchmark signatures
Content: genes that go down after a single transcription factor is knocked out, knocked down or overexpressed (GEO study)

Genes (248):
ABCA5, ACAT2, AGO1, AHCY, ANAPC5, ANP32A, ANP32B, ANP32E, APEX1, ARHGDIA, ATOH7, BANF1, BIRC5, C1QBP, CADM1, CCNA2, CCNB1, CCNB2, CCND1, CCT5, CCT7, CDC20, CDCA5, CDCA8, CDK1,
CDK2AP1, CDT1, CHD7, CKAP2, CKB, CKS2, CNBP, CRABP2, CSDE1, CSRP2, CTBP1, CTNND1, CTPS1, CXXC5, CYP26A1, DCTPP1, DDX39B, DEK, DKK3, DNAJC9, DPYSL2, EEF1B2, EEF1E1, EEF2, EHMT1,
EIF3A, EIF3D, EIF3I, EIF4A1, EIF5A, ELOVL5, EXOSC7, EZH2, FABP5, FASN, FBL, FBN2, FBXO5, FEN1, FGF13, FKBP3, FOXN4, FZD5, GADD45A, GAPDH, GAS5, GCSH, GMNN, H1-10, H2AX,
H2AZ1, H3C2, H4C3, HES5, HES6, HIRIP3, HMGB2, HMGB3, HMGCS1, HNRNPA0, HNRNPA1, HNRNPA3, HNRNPDL, HNRNPF, HNRNPU, HSP90AA1, HSPD1, HUNK, ID1, ID2, ID3, IDH1, IMPDH2, INSM1, IPO5,
IRS1, ITM2A, JPT2, KARS1, KHDRBS3, KPNA2, LARP4B, LBR, LDHA, LIG1, LLGL1, LSM3, LYAR, MACROH2A1, MAD2L1, MAP2K6, MCM2, MCM5, MCM7, MIAT, MKI67, MRFAP1, MRPL16, MSH6, MTHFD2,
MYB, MYBBP1A, MYCN, NAP1L1, NAP1L4, NCAPH, NDE1, NDUFA1, NECAB2, NELFA, NEUROG2, NME2, NOP56, NOP58, NPM1, NR2E1, NUCKS1, NUDC, NUDT4, NUTF2, ODC1, OLFM1, OTUB1, PABPC1, PABPC4,
PABPN1, PAICS, PAIP2, PBK, PCBP2, PCNA, PEBP1, PFN1, PGK1, PHF5A, PKM, PLAGL1, PLK1, POLR2B, POU4F2, PPA1, PPIA, PRC1, PRIM1, PRMT1, PROM1, PRPF19, PSIP1, PTGES3, PTMA,
RACK1, RAD51, RAN, RANBP1, RASL11B, RCC2, RELN, RORB, RPL10, RPL10A, RPL11, RPL13A, RPL14, RPL23, RPL23A, RPL36, RPL4, RPL7, RPL7A, RPLP0, RPS14, RPS2, RPS4X, RPS5, RPS8,
RPSA, RRM1, RRM2, RUVBL2, SCG5, SET, SFRP2, SHISA2, SINHCAF, SKIL, SLC2A1, SLC38A1, SMC4, SNRPD2, SOX2, SQLE, SRSF4, SRSF5, STMN1, STOML2, SULF2, SUMO2, TBX2, TCP1, TDP2,
TENM3, TFDP1, TIPIN, TKT, TOP2A, TRIM28, TSLIG3B, TUBA1A, TUBA1B, TUBB3, U2AF1, UBE2C, UBR5, UHRF1, USP1, VAX2, VSX2, WFDC1, YBX1, YBX3, YWHAE, ZC3HAV1L, ZIC1

Experiment: PAX6 KO MOUSE GSE45143 CREEDSID GENE 3098 DOWN
